Organism: Homo sapiens
Source: Harmonizome dataset LINCS L1000 CMAP Signatures of Differentially Expressed Genes for Small Molecules
Set type: small molecule perturbation
Association: gene-small molecule associations by differential expression of gene following small molecule perturbation
Measurement: gene expression by L1000 assay

Increased expression (10):
PRG2, DHCR24, DENND1B, NIBAN1, RNF167, JAG1, MAOA, PRSS21, TFAP2A, IGFBP2

Decreased expression (4):
- SNRPE (small nuclear ribonucleoprotein polypeptide E)
- NFKBIA (NFKB inhibitor alpha)
- LYPLA1 (lysophospholipase 1)
- MNAT1 (MNAT1 component of CDK activating kinase)

Gene list: BRD-K44084986_Y-27632_MCF7_6.0_h_10.0_um
